Gene set: Daptomycin_SNU-1
Species: Homo sapiens
Database: Harmonizome dataset Tahoe Therapeutics Tahoe 100M Perturbation Atlas
Description: Daptomycin perturbation in SNU-1 cell line (Tahoe Therapeutics)
Set type: drug perturbation
Association: gene-drug perturbation associations by differential expression of gene following drug perturbation
Measurement: gene expression by RNA-seq

Increased expression (100):
- HSP90B1 (heat shock protein 90 beta family member 1)
- PDE4D (phosphodiesterase 4D)
- SRRM2 (serine/arginine repetitive matrix 2)
- SLC38A2 (solute carrier family 38 member 2)
- NPM1 (nucleophosmin 1)
- DSCAM (DS cell adhesion molecule)
- VPS13B (vacuolar protein sorting 13 homolog B)
- CD55 (CD55 molecule (Cromer blood group))
- EZR (ezrin)
- EGFR (epidermal growth factor receptor)
- ZBTB20 (zinc finger and BTB domain containing 20)
- NFAT5 (nuclear factor of activated T cells 5)
- METTL15 (methyltransferase 15, mitochondrial 12S rRNA N4-cytidine)
- ARL15 (ARF like GTPase 15)
- TMSB4X (thymosin beta 4 X-linked)
- MINDY2 (MINDY lysine 48 deubiquitinase 2)
- EFNA5 (ephrin A5)
- PKM (pyruvate kinase M1/2)
- DSTN (destrin, actin depolymerizing factor)
- ZNF292 (zinc finger protein 292)
- MBNL1 (muscleblind like splicing regulator 1)
- PLK2 (polo like kinase 2)
- PNISR (PNN interacting serine and arginine rich protein)
- BRD2 (bromodomain containing 2)
- GOLGA4 (golgin A4)
- SPAG9 (sperm associated antigen 9)
- EIF3A (eukaryotic translation initiation factor 3 subunit A)
- AKAP9 (A-kinase anchoring protein 9)
- LUC7L3 (LUC7 like 3 pre-mRNA splicing factor)
- CANX (calnexin)
- SMYD3 (SET and MYND domain containing 3)
- CALR (calreticulin)
- UBC (ubiquitin C)
- TBC1D5 (TBC1 domain family member 5)
- VMP1 (vacuole membrane protein 1)
- PRELID2 (PRELI domain containing 2)
- YAP1 (Yes1 associated transcriptional regulator)
- EIF4B (eukaryotic translation initiation factor 4B)
- TRERF1 (transcriptional regulating factor 1)
- PPP3CA (protein phosphatase 3 catalytic subunit alpha)
- ROCK1 (Rho associated coiled-coil containing protein kinase 1)
- PAPOLA (poly(A) polymerase alpha)
- USO1 (USO1 vesicle transport factor)
- SETX (senataxin)
- VPS13C (vacuolar protein sorting 13 homolog C)
- KMT2C (lysine methyltransferase 2C)
- RBBP6 (RB binding protein 6, ubiquitin ligase)
- NBEA (neurobeachin)
- KMT2E (lysine methyltransferase 2E (inactive))
- CALM2 (calmodulin 2)
- SPIDR (scaffold protein involved in DNA repair)
- EXOC6B (exocyst complex component 6B)
- SPTAN1 (spectrin alpha, non-erythrocytic 1)
- SEC31A (SEC31 homolog A, COPII component)
- STAU1 (staufen double-stranded RNA binding protein 1)
- NCOA3 (nuclear receptor coactivator 3)
- PNN (pinin, desmosome associated protein)
- SFPQ (splicing factor proline and glutamine rich)
- CAPRIN1 (cell cycle associated protein 1)
- TRIP12 (thyroid hormone receptor interactor 12)
- COG6 (component of oligomeric golgi complex 6)
- RALY (RALY heterogeneous nuclear ribonucleoprotein)
- GLI3 (GLI family zinc finger 3)
- EIF5 (eukaryotic translation initiation factor 5)
- RPL21 (ribosomal protein L21)
- DIDO1 (death inducer-obliterator 1)
- DCAF6 (DDB1 and CUL4 associated factor 6)
- PPP1CB (protein phosphatase 1 catalytic subunit beta)
- ANKRD36C (ankyrin repeat domain 36C)
- BRWD1 (bromodomain and WD repeat domain containing 1)
- BPTF (bromodomain PHD finger transcription factor)
- KIF5B (kinesin family member 5B)
- TTC17 (tetratricopeptide repeat domain 17)
- LRBA (LPS responsive beige-like anchor protein)
- SMG1 (SMG1 nonsense mediated mRNA decay associated PI3K related kinase)
- ARB2A (ARB2 cotranscriptional regulator A)
- TMF1 (TATA element modulatory factor 1)
- HDAC8 (histone deacetylase 8)
- PHF14 (PHD finger protein 14)
- PRRC2C (proline rich coiled-coil 2C)
- TOP2B (DNA topoisomerase II beta)
- QKI (QKI, KH domain containing RNA binding)
- GPHN (gephyrin)
- FAM13A (family with sequence similarity 13 member A)
- RPS6KC1 (ribosomal protein S6 kinase C1)
- CTNNB1 (catenin beta 1)
- CHD9 (chromodomain helicase DNA binding protein 9)
- HUWE1 (HECT, UBA and WWE domain containing E3 ubiquitin protein ligase 1)
- CARD16 (caspase recruitment domain family member 16)
- RPS3A (ribosomal protein S3A)
- MBD5 (methyl-CpG binding domain protein 5)
- AUH (AU RNA binding methylglutaconyl-CoA hydratase)
- SGMS1 (sphingomyelin synthase 1)
- CLU (clusterin)
- SP3 (Sp3 transcription factor)
- NAP1L1 (nucleosome assembly protein 1 like 1)
- PIBF1 (progesterone immunomodulatory binding factor 1)
- EIF5B (eukaryotic translation initiation factor 5B)
- RPS6 (ribosomal protein S6)
- REV3L (REV3 like, DNA directed polymerase zeta catalytic subunit)

Decreased expression (100):
PTMA, BMP10, RPL35A, RPLP1, ERO1A, DIAPH3, DLG1, SOX6, LDHA, PGK1, CITED2, VCL, ARL4C, HSPB1, ZEB1, TUBB, GARS1, CAMTA1, TPT1, RPS13, RPS19, RBMS3, LOC112694756, RPS8, SCD,
RPL34, HJURP, B3GALT1, EIF4A2, RACK1, ANK2, FOXP1, HMGA1, RHOA, RPL23, EML4, RPS21, TUBB4B, PDE4B, RPL36, B2M, AHNAK, GNPDA1, HSPD1, S100A4, SAMD4A, LPP, MYOF, GAPDH, RPL26,
RUSC2, RPS23, TUBA1B, NFIA, HNRNPA3, TXNIP, CPED1, SSBP2, RPLP0, RPL7, ANKRD11, CREB5, DDX17, NPAS2, KHDRBS1, NT5C2, IARS1, TOMM20, CD47, NUP58, USP3, INPP4B, PYGB, RPS24, SLC7A1,
TMEM41B, ANLN, ENOSF1, DDX5, GLS2, RPL9, MYL12B, SESN2, RBPJ, PPP1R15A, ZMYND8, MAP3K2, HMGB2, FAM91A1, SMC4, TCEA1, RFC3, HEG1, RHEB, CCNY, ADAM9, HOOK2, SDK1, YARS1, ENTPD6
